clotrimazole-6207
Homo sapiens, Harmonizome dataset CMAP Signatures of Differentially Expressed Genes for Small Molecules

Set type: small molecule perturbation
Association: gene-small molecule associations by differential expression of gene following small molecule perturbation
Measurement: gene expression by microarray

Increased expression (99):
- LOC399491
- CHAC1 (ChaC glutathione specific gamma-glutamylcyclotransferase 1)
- DUSP4 (dual specificity phosphatase 4)
- MTHFR (methylenetetrahydrofolate reductase)
- IL23A (interleukin 23 subunit alpha)
- CIITA (class II major histocompatibility complex transactivator)
- CCPG1 (cell cycle progression 1)
- SLC1A4 (solute carrier family 1 member 4)
- GGPS1 (geranylgeranyl diphosphate synthase 1)
- AEN (apoptosis enhancing nuclease)
- CCL13 (C-C motif chemokine ligand 13)
- CYP1A1 (cytochrome P450 family 1 subfamily A member 1)
- C22orf46P (chromosome 22 open reading frame 46, pseudogene)
- ARC (activity regulated cytoskeleton associated protein)
- MAFF (MAF bZIP transcription factor F)
- PLEKHM2 (pleckstrin homology and RUN domain containing M2)
- IGHD (immunoglobulin heavy constant delta)
- SYNGR1 (synaptogyrin 1)
- KCNH6 (potassium voltage-gated channel subfamily H member 6)
- DPYS (dihydropyrimidinase)
- SLC7A11 (solute carrier family 7 member 11)
- TPMT (thiopurine S-methyltransferase)
- POMT2 (protein O-mannosyltransferase 2)
- VEGFA (vascular endothelial growth factor A)
- RTN2 (reticulon 2)
- EPHA2 (EPH receptor A2)
- HERPUD1 (homocysteine inducible ER protein with ubiquitin like domain 1)
- MLLT10 (MLLT10 histone lysine methyltransferase DOT1L cofactor)
- N4BP2L2 (NEDD4 binding protein 2 like 2)
- HLA-DPA1 (major histocompatibility complex, class II, DP alpha 1)
- SUGP1 (SURP and G-patch domain containing 1)
- WIPI1 (WD repeat domain, phosphoinositide interacting 1)
- DYNC2LI1 (dynein cytoplasmic 2 light intermediate chain 1)
- IFT54 (intraflagellar transport 54)
- RPGR (retinitis pigmentosa GTPase regulator)
- B9D1 (B9 domain containing 1)
- MTMR3 (myotubularin related protein 3)
- APBB3 (amyloid beta precursor protein binding family B member 3)
- PMAIP1 (phorbol-12-myristate-13-acetate-induced protein 1)
- SPAG8 (sperm associated antigen 8)
- IFIT1 (interferon induced protein with tetratricopeptide repeats 1)
- DUSP1 (dual specificity phosphatase 1)
- CHST5 (carbohydrate sulfotransferase 5)
- GADD45A (growth arrest and DNA damage inducible alpha)
- GAMT (guanidinoacetate N-methyltransferase)
- CACNB3 (calcium voltage-gated channel auxiliary subunit beta 3)
- DHRS2 (dehydrogenase/reductase 2)
- TRAPPC14 (trafficking protein particle complex subunit 14)
- NUPR1 (nuclear protein 1, transcriptional regulator)
- SEC63 (SEC63 protein translocation regulator)
- ZNF592 (zinc finger protein 592)
- INHBE (inhibin subunit beta E)
- SNAPC5 (small nuclear RNA activating complex polypeptide 5)
- CD52 (CD52 molecule)
- PDE6B (phosphodiesterase 6B)
- SPINK5 (serine peptidase inhibitor Kazal type 5)
- AP2A2 (adaptor related protein complex 2 subunit alpha 2)
- FGFR2 (fibroblast growth factor receptor 2)
- LRRC41 (leucine rich repeat containing 41)
- DNAJB9 (DnaJ heat shock protein family (Hsp40) member B9)
- SH2B3 (SH2B adaptor protein 3)
- IRF6 (interferon regulatory factor 6)
- FLJ11292
- TNFAIP3 (TNF alpha induced protein 3)
- GADD45G (growth arrest and DNA damage inducible gamma)
- ZNF701 (zinc finger protein 701)
- TRPC5 (transient receptor potential cation channel subfamily C member 5)
- ASNS (asparagine synthetase (glutamine-hydrolyzing))
- EGR1 (early growth response 1)
- BTN2A1 (butyrophilin subfamily 2 member A1)
- DDIT4 (DNA damage inducible transcript 4)
- ATM (ATM serine/threonine kinase)
- BICRA (BRD4 interacting chromatin remodeling complex associated protein)
- LPAR4 (lysophosphatidic acid receptor 4)
- VLDLR (very low density lipoprotein receptor)
- JRK (Jrk helix-turn-helix protein)
- SCN10A (sodium voltage-gated channel alpha subunit 10)
- SPATA1 (spermatogenesis associated 1)
- DDIT3 (DNA damage inducible transcript 3)
- MUL1 (mitochondrial E3 ubiquitin protein ligase 1)
- OCA2 (OCA2 melanosomal transmembrane protein)
- CASP5 (caspase 5)
- ZNF350 (zinc finger protein 350)
- SEMA3B (semaphorin 3B)
- TRIM2 (tripartite motif containing 2)
- FLI1 (Fli-1 proto-oncogene, ETS transcription factor)
- ATF3 (activating transcription factor 3)
- MED13L (mediator complex subunit 13L)
- RNF19B (ring finger protein 19B)
- LDB1 (LIM domain binding 1)
- NR4A2 (nuclear receptor subfamily 4 group A member 2)
- HMOX1 (heme oxygenase 1)
- ATP1A3 (ATPase Na+/K+ transporting subunit alpha 3)
- ATF7IP2 (activating transcription factor 7 interacting protein 2)
- NR4A1 (nuclear receptor subfamily 4 group A member 1)
- EML3 (EMAP like 3)
- CFLAR (CASP8 and FADD like apoptosis regulator)
- CHKB (choline kinase beta)
- RASAL1 (RAS protein activator like 1)

Decreased expression (99):
- ACVR2A (activin A receptor type 2A)
- AMDHD2 (amidohydrolase domain containing 2)
- ARHGAP45 (Rho GTPase activating protein 45)
- AXIN1 (axin 1)
- B3GNT2 (UDP-GlcNAc:betaGal beta-1,3-N-acetylglucosaminyltransferase 2)
- BCCIP (BRCA2 and CDKN1A interacting protein)
- BRD9 (bromodomain containing 9)
- BRINP3 (BMP/retinoic acid inducible neural specific 3)
- C10orf88 (chromosome 10 open reading frame 88)
- CAPG (capping actin protein, gelsolin like)
- CCNE2 (cyclin E2)
- CENPI (centromere protein I)
- CLP1 (cleavage factor polyribonucleotide kinase subunit 1)
- CPNE1 (copine 1)
- CWF19L1 (CWF19 like cell cycle control factor 1)
- EGLN3 (egl-9 family hypoxia inducible factor 3)
- EIF5A2 (eukaryotic translation initiation factor 5A2)
- ERCC5 (ERCC excision repair 5, endonuclease)
- ERCC6L (ERCC excision repair 6 like DNA helicase)
- FAM114A2 (family with sequence similarity 114 member A2)
- FBXL4 (F-box and leucine rich repeat protein 4)
- FHIP2B (FHF complex subunit HOOK interacting protein 2B)
- FOXRED2 (FAD dependent oxidoreductase domain containing 2)
- FZD3 (frizzled class receptor 3)
- GALNT14 (polypeptide N-acetylgalactosaminyltransferase 14)
- GDAP1 (ganglioside induced differentiation associated protein 1)
- GHR (growth hormone receptor)
- GJA1 (gap junction protein alpha 1)
- GLB1L2 (galactosidase beta 1 like 2)
- GMCL1 (germ cell-less 1, spermatogenesis associated)
- GMEB1 (glucocorticoid modulatory element binding protein 1)
- GPR19 (G protein-coupled receptor 19)
- HAUS6 (HAUS augmin like complex subunit 6)
- HPS6 (HPS6 biogenesis of lysosomal organelles complex 2 subunit 3)
- HSPA2 (heat shock protein family A (Hsp70) member 2)
- IFT56 (intraflagellar transport 56)
- IFT81 (intraflagellar transport 81)
- INO80D (INO80 complex subunit D)
- INPPL1 (inositol polyphosphate phosphatase like 1)
- ITPRID2 (ITPR interacting domain containing 2)
- KCNMB3 (potassium calcium-activated channel subfamily M regulatory beta subunit 3)
- KIF3A (kinesin family member 3A)
- KMT5A (lysine methyltransferase 5A)
- LMNB1 (lamin B1)
- LRRC49 (leucine rich repeat containing 49)
- LYPD1 (LY6/PLAUR domain containing 1)
- MACROH2A2 (macroH2A.2 histone)
- MAMLD1 (mastermind like domain containing 1)
- MAPK12 (mitogen-activated protein kinase 12)
- MCOLN3 (mucolipin TRP cation channel 3)
- MCRS1 (microspherule protein 1)
- MORC3 (MORC family CW-type zinc finger 3)
- MRNIP (MRN complex interacting protein)
- MRPL44 (mitochondrial ribosomal protein L44)
- NES (nestin)
- NPL (N-acetylneuraminate pyruvate lyase)
- NPM3 (nucleophosmin/nucleoplasmin 3)
- OLFML3 (olfactomedin like 3)
- ORC1 (origin recognition complex subunit 1)
- OSGEPL1 (O-sialoglycoprotein endopeptidase like 1)
- PLEK2 (pleckstrin 2)
- POMZP3 (POM121 and ZP3 fusion)
- PPP6R2 (protein phosphatase 6 regulatory subunit 2)
- PRMT7 (protein arginine methyltransferase 7)
- PSKH1 (protein serine kinase H1)
- RAB3IL1 (RAB3A interacting protein like 1)
- RAB4B (RAB4B, member RAS oncogene family)
- RFWD3 (ring finger and WD repeat domain 3)
- RGS19 (regulator of G protein signaling 19)
- RHPN1-AS1 (RHPN1 antisense RNA 1)
- RINT1 (RAD50 interactor 1)
- RLF (RLF zinc finger)
- RPL23AP7 (ribosomal protein L23a pseudogene 7)
- SIRT2 (sirtuin 2)
- SLC27A6 (solute carrier family 27 member 6)
- SLC2A8 (solute carrier family 2 member 8)
- SNIP1 (Smad nuclear interacting protein 1)
- STARD13 (StAR related lipid transfer domain containing 13)
- STBD1 (starch binding domain 1)
- TIMM50 (translocase of inner mitochondrial membrane 50)
- TNNT1 (troponin T1, slow skeletal type)
- TPST2 (tyrosylprotein sulfotransferase 2)
- TSPAN1 (tetraspanin 1)
- USP5 (ubiquitin specific peptidase 5)
- UTP20 (UTP20 small subunit processome component)
- VAV1 (vav guanine nucleotide exchange factor 1)
- VSIG10 (V-set and immunoglobulin domain containing 10)
- WDCP (WD repeat and coiled coil containing)
- XPNPEP3 (X-prolyl aminopeptidase 3)
- XRCC2 (X-ray repair cross complementing 2)
- XYLT2 (xylosyltransferase 2)
- ZBTB38 (zinc finger and BTB domain containing 38)
- ZC3H12A (zinc finger CCCH-type containing 12A)
- ZFYVE16 (zinc finger FYVE-type containing 16)
- ZKSCAN3 (zinc finger with KRAB and SCAN domains 3)
- ZNF143 (zinc finger protein 143)
- ZNF276 (zinc finger protein 276)
- ZNF668 (zinc finger protein 668)
- ZNF675 (zinc finger protein 675)
